Genes Up-Regulated In Mbnl2 Binding Sites In Hippocampus From Myotonic Dystrophy 2 Patients Vs Healthy Controls GSE68890
Homo sapiens, Enrichr library HDSigDB Human 2021

Study: GSE68890
Set type: gene signatures collected for Huntington's disease research
Resource: https://www.hdinhd.org/

Genes (13):
SOS2, MECOM, PSTPIP1, P2RX7, KIAA0319L, RPL5, HIF3A, MAP3K4, NLRC5, SLC25A27, HDGFL1, TREX1, SLC30A7
